Batf KO mouse GSE54215 sample 1522
Mus musculus, Enrichr library Gene Perturbations from GEO

Study: GSE54215
Set type: genes differentially expressed after knockdown, knockout, mutation or overexpression of the named gene
Resource: http://www.ncbi.nlm.nih.gov/geo/

Up-regulated or higher (284):
Cct5, Tmem176b, Prg2, S100a11, Cd24a, Eif3i, F13a1, Btg1, Mtpn, Gm2a, Gpx1, Txn1, S100a8, Klrc1, Lamp1, Actg1, Rps6-ps4, Slc28a2, Cox7a2l, Igtp, Ctss, Nme2, Tm6sf1, Fgf13, Gm5805,
Gimap7, S100a6, Casp1, Pdia4, Chsy1, Serpina3g, Psme2, H2-M3, Gm12191, Eif4b, Rps18, Ccl5, Fus, H2-T22, H2-L, Tagln2, Plaat3, Ccr6, Rtraf, Vdac2, Iglc2, Fth1, D17H6S56E-5, Grn, Eef1a1,
Neat1, Flna, Rpn1, Vcp, Gm16374, Igkv12-46, Npc2, Adgre5, Ftl1, Plac8, Sec61g, Prr13, Tmem123, Hspa8, Hmgn2-ps1, H2-K1, Ms4a1, Jund, Gbp3, Actb, Gbp7, Hspa5, Igkv8-30, H2-DMb2, Iglc3,
Gvin1, H2-Q6, LOC433053, Bank1, Rps19, Ero1a, H2-Aa, Hsp90b1, Tspo, Fcmr, Lsm4, Eif5a, Txndc5, Gas5, Ms4a3, Abracl, Cd72, Gm10221, Lyz1, Capzb, Atp5f1d, Ifitm3, Ifit1bl1, Psme1, Sdf2l1,
Tpm3, Dazap2, Irgm1, Rpl3, Rpl13, P4hb, Rpl39, Cyba, LOC100044627, Fbl, Ly6d, Pou2af1, Slpi, Rpl38, Rpl17, H2-Q7, Capza2, Fos, Cycs, Ctsz, Hnrnpa1, Hp, H2-Ab1, Tkt, Cnp,
Ptpn18, Klre1, Eef1g, Trgv3, Acsl5, Gzma, Mcpt8, Gbp2, Ccr2, Cd44, Klrk1, Ifi30, H2-DMa, Ly6a, Eif2s3y, Igkv6-23, S100a9, Lcp1, Pdia3, Ly6e, Hbb-b1, Hba-a1, Acot10, Use1, Psmb10,
Serinc3, Cd74, Eomes, Npm1, Id2, Psap, Igkv9-120, Hcst, Uqcrfs1, Gm5643, Lgals3, GM2397, Rps20, Atp5f1e, Ap3s1, Vcpkmt, Slfn2, Tuba1b, 2700079J08Rik, Ifi205, Crip1, H2-T11-ps, Stat1, Fxyd5, Gm16409,
Ifi47, Itgb2, Gimap4, Ms4a6c, Psmb9, Eef1b2, Hint1, Cd79b, Scart1, Il2rg, Snx17, Tomm20, Gm11847, Igha, Rps15a, Nptn, Cd52, Cotl1, Pgk1, Bola2, LOC630855, Calr, Nop53, Park7, Pfn1,
Lgals1, Tmem176a, Rps2, Hnrnpab, H2-D1, Sh3bgrl3, Irf1, Igkv15-103, Elovl5, Vim, Psma2, Ctsw, Btg2, Ly6c1, Hprt1, Irgm2, Gimap3, Pde2a, Serpinb1a, Rps13, Psmb8, Ctsg, H2-Eb1, Acot9, Gapdh,
Gzmb, Rbm3, Ddit4, Rpl6, Pnp, Tpt1, Spn, Manf, Serp1, Anxa5, Erp29, Ly86, Rps9, Cirbp, Fcer1g, Zfas1, Il18r1, Iglv1, Srp54a, Nrros, Eef1d, Gbp10, Rps28, Spcs2, Rpl22,
Mpo, Tmbim6, Anxa1, Rps4x, Art2b, Rpl10, Nlrc5, Lyz2, Stx7, Tyrobp, Klra3, Jun, Gng10, Gbp6, Dbi, Rps27a, Crlf2, S100a4, Eno1b, Cst7, Iigp1, Jchain, Prtn3, Pfdn5, Sema4a,
Hmgb1, Cybb, Tgtp1, Alox5ap, Xbp1, Ms4a4c, Ubald2, Tcl1b3, Ighm

Down-regulated or lower (316):
Hnrnpf, Pcbp1, Eef1e1, Gm3579, Atp1b3, Rasal3, Zfp36l2, Fcf1, Il7r, Dock11, Snrpe, Smc4, Strn3, Fam78a, Ldha, Gm13430, Srsf4, Gramd1a, Cnbp, Ddx17, Dmac1, Klrd1, Stk10, Srsf5, Mt2,
Mt1, Gm8225, Tmsb4x, Cstf2t, Ctla2a, Batf, Cyb5a, Cd3d, Ifi35, H3f3a, Prkch, Trav9d-3, Atf1, Snrpg, Mrps24, Nup153, Cacybp, Rps7, Rps16-ps2, LOC100048552, Inpp5b, Ddx3x, Mylip, Gm12508, Rpl22l1,
Zfp36l1, Coxfa4, Zc3h11a, Tomm5, Uqcrb, Rps25, Rbm7, Sell, Tagap1, Stk4, Sumo2, Ubb-ps, Ca2, Tmem71, Gm6402, Saraf, Kmt2c, Mettl9, Cd48, Tcra, Irf7, Atp5pd, Rpl17-ps10, Ndufb11, Fyb1,
Ifi209, Glrx5, Arpc1b, Bud31, H2ac23, E430024C06RIK, Prkcq, Tcf7, Anp32b, Ca1, Arl6ip5, Cd5, Sash3, Pabpc1, 3930401B19Rik, Macroh2a1, Ifi203, Mgst2, Peli1, Tcrb-J, Naca, H3f3b, Cnot6l, Mat2a, Gm11346,
Rnf145, Rgs10, H3f5, Adnp, Tmem87a, Slc15a2, Arhgap45, Ttc28, Clec2d, Dgka, Eif3f, Cox6a1, Vps28, Sun2, Amy2a4, Rack1, Adam19, Arhgap15, Rpl36a, Ablim1, Rps5, Gng5, Stk38, Ltb, Tex10,
Nop10, Skp1, Egr1, Jtb, Rps26, Rheb, Rpl36, Retreg1, Rpl14-ps1, Gm4076, Churc1, Rpl28, C79468, Lat, Rps12-ps24, Mndal, Emg1, Itm2b, Srsf7, Hnrnpa2b1, Dkc1, AI467606, Eif4a1, Pbrm1, Hectd1,
Rtp4, Dynlt1a, Ccar1, Larp4b, Tpr, Eif4a2, Samd9l, Lcp2, Cd2, Iqgap2, Ikbke, Capza1, Dynll1, Resf1, Calm2, Cd53, Rpl35a, Ptma, Ccr9, Ctse, Mrfap1, Ccnd2, Pim2, Gm5526, Cnn2,
Helz2, Dapl1, LOC381765, Ier2, Arpc2, Imp3, Icam2, Gm20559, Rbbp7, Bptf, Myc, Rab10, 1200015M12Rik, Gm10709, Ap4s1, Evl, Lck, Tex30, Ctcf, Cdk6, Oaz1-ps, Thy1, Gm12481, Cfl1, Ccnl1,
Tprg1l, Id3, Esyt2, Trim30a, Atp5pf, Hsdl1, Dhx15, Gpbp1, Rpl41, Tgfbr2, Paip2, Dazap1, Erdr1x, Grcc10, Ube2a, Cct6a, Ddx6, Nop58, Eif1b, Ptprc, Myb, Uba2, Clk1, Pcbp2, Prrc2c,
Rps27rt, Tdrp, Atp11b, Gramd2b, Amd1, Timm23, Zfp36, Ifi27l2a, Tapbp, Cdk5rap1, Acp5, Rcor1, Ms4a4b, Ngly1, Rps23, Slfn8, Erh, Stk17b, Ppp1cc, Scart2, Rnaset2a, Rps24, Dnajc9, Ccndbp1, Ccr7,
Itm2a, Immp1l, Fau, Gm6788, Arid1a, LOC100503055, Arl4c, Ifi213, Itgae, Srsf2, Supt4b, Tbc1d10c, Rpl35, Sf3b1, Atp5pb, Jak1, Lnpep, Ddx5, S1pr1, Cd27, Selplg, Srrm2, Adcy7, Srsf6, Tceal9,
Rpl4, Pink1, Rpl18a, Wdr26, Ifit1, Atp1b1, Chaserr, Ube2d2a, Brd2, Rsrp1, Rpl8, Ptp4a2, Ube2g1, Rps17, Crebbp, Rps8, Bcl11b, Ssh2, Shisa5, Pdcd5, LOC100504120, Tdp2, Pabpn1, Rnf213, Satb1,
Isg15, BC094435, Tma7, LOC665506, Pde3b, A130040M12Rik, Rps15, Fkbp3, Dusp2, Rap1b, Ywhab, Mrpl32, Hnrnpu, Rps11, Ybx3, Rps12
